Silenced gene: ECHDC3
Species: Homo sapiens
Database: CM4AI KOLF21J CRISPRi Gene Perturbation Atlas, Harmonizome

Up-regulated genes (290):
ADAD2, TFPI, BTNL2, NAA40, WFDC10A, ACSM2A, PLA2G2C, YIPF7, ABHD1, RYR3, HTR3C, MPHOSPH10, MEIS3, MIP, MYZAP, MOSPD3, KLHL34, RPH3AL, CYP2J2, PIGX, ERCC6L, PCDHGB2, SLC36A3, KLHL33, SPOCK3,
MEIKIN, FCER1G, SLC17A8, LRRC71, DHH, ZNF530, ERICH3, ICAM2, NUCKS1, SCG2, AKNAD1, ALG10B, ART1, ACSL5, ABHD17A, LCT, POU3F2, LMX1B, DMBX1, DENND11, UBE2L5, RTN4RL1, TEKT1, BRINP2, NUSAP1,
ZNF257, PNPLA4, CTRC, SMIM43, TRADD, FGF11, PLAA, SNX29, SLC22A13, CFAP276, OR2AT4, ACTL10, EFCC1, CDK11A, ARL5C, CA9, DDC, SYT5, KSR2, TTR, ADAMTSL2, GADD45A, SLC28A2, PITRM1, BSDC1,
TMIGD2, SAMD15, RBFOX3, HS3ST6, DSG1, P2RY6, UTS2, ZNF608, SPATA31G1, CFC1, SLC17A3, GBP6, SMTNL2, CD79A, LRRC49, NOP14, SPRTN, FLI1, LOC124902436, TRIM62, OR2A12, ALOX5AP, CXorf65, RBP4, SARS1,
DET1, SPINK9, S100A1, C2orf78, ZNF91, GPANK1, MOSPD2, CCNT2, GARIN1B, TESK2, TMPRSS15, RIN1, TECRL, BABAM1, SGIP1, SLC30A4, PLA2G5, DENR, NPC1L1, ATP2B3, METTL5, PRG2, AZGP1, PCDHB1, CFH,
XCL1, P2RX3, TMEM204, FGF9, TAS2R19, TMEM270, MC5R, CDH22, PLG, TDP2, MIOX, TEX12, ANXA2R, SIM1, TP53INP1, MS4A15, SERTM1, KDM4C, CTDSP1, PAK1, ZMYND10, PLPPR4, ZNF70, SAXO1, CXorf58,
UCN3, MPP4, PDE1B, WDR24, TAS2R5, STRA6, KCNK2, RASD2, C11orf87, OR52E4, PAX5, FOLR2, TMEM184A, GSC, NMBR, MCM6, SLC28A1, KLLN, APOBEC3H, MKRN2, ADAMTS12, IQCF3, LYVE1, SERPINB13, GSTT2,
TMEM97, CBFA2T3, PADI1, DCT, DNAH12, ITGB2, CARMIL2, ADCY8, SASH3, ZBED6, TLR8, HPX, SLC26A4, FGL2, HEMK2, FANCL, CLEC18C, TMEM74, RHCG, CAPN6, CNNM1, ADGRE3, DNAAF1, FITM2, SLC9C2,
SLFN14, OR3A3, CANX, CXCL1, CYP4A11, DES, MYH7B, SGCZ, MAS1, SLC6A1, EPGN, CTSS, DLK1, ZNF93, GALR3, TAS2R13, DBH, SPINK5, PRDM7, SOD2, RSPH1, CALHM3, ACKR2, EIF4H, ABRAXAS1,
BPIFB4, TMEM80, PCDHB11, GH1, BCO1, DNAL4, CCN5, SRGN, IMMP1L, ATOH1, KCTD21, ZNF705D, SPMIP7, ICAM3, BABAM2, IGSF22, PGK1, CHRDL1, CAPN9, CPLANE2, REEP6, ORM2, FOXC1, DCN, DUOX2,
PRPH, ASCL1, EIF4E1B, EPPIN, ZGLP1, FSIP2, EMCN, NPNT, RAP2C, KLK12, CD93, GSTCD, TAP1, COXFA4L2, TRIM32, CPHXL, KIF14, MEIG1, GPR12, UBTD1, TERB1, GSTM5, GPAT2, OR51M1, OTUD5,
ITK, LRRTM2, ASPDH, RNF183, ENTPD8, HCRTR1, MIA, NT5DC4, ZNF648, TF, FUT5, TRIM7, PRELP, DEPDC1B, ATP13A5
